Gentamycin-Sulfate
Homo sapiens, Enrichr library LINCS L1000 Chem Pert Consensus Sigs

Set type: genes differentially expressed after treatment with a drug or compound
Resource: https://maayanlab.cloud/sigcom-lincs/#/Download

Up-regulated or higher (247):
SH3BGRL3, PSTPIP2, CDA, CALR, INPP4B, PTCH1, TOM1L1, NYNRIN, CEMIP, DSE, BRD3OS, NFATC4, SLC12A7, XPO7, CASP2, RAB11FIP1, CPT1A, EMX2, BLNK, AREG, SPRY1, SLC2A4RG, ETV4, POLR2I, GLO1,
NFATC3, PSAT1, CHST12, MT1E, HERC5, KIF5B, SEC14L1, TSPAN8, TM4SF4, LGALS4, CLCN3, CA11, EGF, WLS, LMOD1, PLBD1, LAMP5, NUP85, CASP10, COL5A2, PLS3, PF4, GRAMD1C, ABCG1, PPDPF,
NTS, TARBP1, CFTR, GASK1B, NFE2, PLEKHM1, HOXC6, GMPR, LPL, AGR2, AUTS2, ZYX, ATP10B, ANKRD6, DCAF10, LYPD1, CAMK2N1, ACTR1A, TGFBR3, ZNF264, LRBA, ID4, MCUB, PLPP2, CAST,
PPP1R3C, CARMIL1, SNAI2, EIF2S3, ZSCAN18, VDR, NOX1, B4GALT5, TIMM22, FGFR3, GPSM2, ADH5, POLR2L, SCYL2, KLF10, NEMP1, BRD3, ALDOB, MYB, MZB1, EIF5A, BIN1, COL5A1, HMG20B, CTBP2,
C7, COLEC12, WAC, MT1HL1, CX3CL1, AEBP1, ATP9A, NAT1, MDFIC, MT1H, SORBS3, SSBP2, ZKSCAN1, PAPSS2, TSPAN5, PIP5K1B, ITGA6, GPRC5A, SLC3A1, TPM2, HNRNPL, RNF43, RALBP1, SRC, QPCT,
ZBED2, FABP1, RND3, PCOLCE, FGFR4, CLIP2, TSPAN12, AASDHPPT, TNNT1, TPM4, PPID, EPB41L4B, ZFPM2, PBX1, HSD11B2, PDGFRA, ECI2, MTMR11, GNE, SPINK2, HEPH, IQCE, PLAC8, CSRP2, LMNB2,
CARHSP1, VDAC1, HSPA2, CNN2, MT1F, NQO2, IGFBP2, CDC42EP4, PNMA2, MSL1, ABCA1, CEACAM5, MFAP3L, JPT1, E2F2, CEP57, MT1M, CDX2, NUSAP1, ADM, PFKM, MFAP2, SRPX2, CCNG2, MED13,
RAPGEF2, PALLD, EEF1A2, KLHDC8A, NUDT21, ACVR1B, RXRA, SEMA4D, HEBP1, EXPH5, IGFBP1, F2RL1, COL3A1, FAM3C, BTG2, CANT1, NDN, GPM6A, METRN, NOTCH1, SRPX, HEXB, LRRC42, DDAH2, SLC4A1,
PRSS8, IMPA2, THY1, FXYD5, ACAT2, CHST15, CA2, ATP5PD, TIAM1, DCN, HOPX, SIRT3, TMEM106C, MT1G, SERPING1, NXN, PLK1, LGALS1, STIMATE, DLX2, PTMS, BLVRB, ADGRG6, GPA33, GOLM1,
LAMA2, MT1X, COL2A1, ST6GALNAC2, NRGN, SLC12A2, IKZF1, HSD17B11, PROM1, DNAJA3, ZNF217, DAPK1, YME1L1, PDP1, TMC5, STK3, CKB, GAS1, PXDN, CDH17, WNT5A, ITGA8

Down-regulated or lower (244):
A2M AACS ABCA5 ACAA1 ACKR3 ACSL1 ADCY1 ADGRL4 ADI1 ADIRF ADRB2 AHR AK4 AKR1C1 AKR1C2 ALCAM AMDHD2 AMPD3 AQP3 ARMCX3 ARMCX6 ASCL1 ATP6AP2 ATP8A1 B3GALNT1
BACE2 BAG2 BCAT1 BCL2A1 BCL6 BEX1 BTN3A3 C2CD5 C3 CA9 CADM1 CAPN3 CCDC86 CCNB2 CCNL1 CCR7 CD36 CD40 CD8A CDCA4 CDH1 CEP170 CFB CHCHD7 CIAO3
CLEC2B CLGN COCH COL15A1 COXFA4L2 CP CTSH CXCL10 CXCL8 CYBA DHCR24 DHCR7 DMAC2L DMBT1 DNAJB6 DSC3 DYNLT3 DYSF EDEM1 EGFL6 EIF2AK3 EIF5 ENPP2 ERAP2 ESM1
FADS1 FADS3 FAM174B FBXL5 FCMR FGF13 G6PD GABRE GALC GCH1 GNAS GNG11 GOLGA8H GREB1 GRIA2 GSAP GSN GYG1 HBEGF HLA-DPA1 HLA-DQB1 HMGCS1 HP HPS4 HSPB8
IDI1 IDO1 IFI27 IFI44L IGFBP5 IGSF1 IL1RN IL6 INHBA IRS2 ISG15 ISG20 IVNS1ABP KCNE4 KCNJ2 KCNK3 KCNS3 KIAA0753 KIF1A KLK11 KRT13 KRT14 KRT16 KRT17 KRT5
KRT6A KRT7 KYNU LAMP3 LDB3 LPXN LRIG1 LTBP2 LXN LY6D LYL1 LYPD3 LYST MAGEA3 MAGED2 MAMLD1 MAP4K4 MAST4 MGP MNDA MPO MPZL2 MS4A3 NAXD NCALD
NCF4 NCKAP1L NMB NMRK1 NPRL2 NPY1R NR3C1 NRXN3 NSDHL NTRK2 NUDT9 OXA1L PAK1IP1 PAN2 PCNA PCP4 PDE4DIP PDZRN3 PGC PHKA2 PIR PKP1 PLAT PLOD2 PLXNA2
POLI POU4F1 PRKCH PRTN3 PSMB8 PTN PTP4A3 PTPRM QKI QSOX1 RAD23B RARRES1 RET RETREG1 RGCC RGS1 RHOQ RIPK2 RNF167 RPL10 RPS4Y1 RUNX1T1 S100A2 S100A7 SC5D
SERPINA1 SERPINA6 SERPINI1 SFN SLC19A2 SLC25A36 SLC2A3 SLC33A1 SLC35E3 SLC6A8 SMARCA2 SPDEF SPP1 SQLE STAG3 STC1 STC2 STEAP3 STK26 STXBP6 SYBU SYNE1 TCIRG1 TFF1 TFF3
TGM2 THBD TIMP1 TKT TMED3 TMEM134 TMEM230 TMEM45A TMEM47 TMEM87A TPK1 TPSAB1 TPSB2 TRIM29 TSPYL5 TTN UBA7 VLDLR WFDC2
